klf4 17017123 rko gof human gpl96 gds1942
Homo sapiens, Enrichr library TF-LOF Expression from GEO

Study: GDS1942
Set type: genes differentially expressed after knockdown, knockout, mutation or overexpression of the named gene
Resource: http://www.ncbi.nlm.nih.gov/geo/

Up-regulated or higher (2439):
TMSB15B, BRD3OS, IZUMO4, ISCU, PLAC4, NUFIP1, COX6A1, TRAM1, MYRF, PER2, SLC9A3, LINC00312, PTBP3, AL109698, ZNF444, SKIC3, DLGAP4, 216420_AT, SERPINH1, RBFA, TOX4, CRYBB2P1, DPY19L1, UPP1, AK025077,
216516_AT, APPL2, CD27, COQ7, MGAT5, FA2H, KTN1, FGF5, ZNF93, AK025116, SLC5A3, SYCP1, OGFOD3, CLTB, TDRKH, BCL10, NEAT1, PSMC1, TAF7, NUP107, LAPTM4B, EOLA2-DT, MSR1, UGT1A3, 207572_AT,
SUCO, IFT52, CD55, AP2M1, CHMP2A, GCAT, MAGEL2, CLUHP3, ARHGAP24, RPLP2, AKAP11, KRT4, PDLIM4, MYO15A, H2AC14, H1-2, ALDOA, LOC100131532, NFASC, PRPF8, DNAH7, TRPC4AP, RAB3GAP2, RAB28, HR,
COX10, ENO1, NMBR, PLOD1, CCND2, AK4, RPL38, SEZ6L2, ALDH8A1, U79301, AP5Z1, COL6A1, HPS5, KDSR, NBN, ZNF91, RPS28, PRO2958, HNRNPA1P33, UQCRH, SNX10, GPR37L1, RAF1, ZNF394, HCFC1R1,
FLOT1, DGCR5, ITPR1, DNAAF1, TNPO1, MICALL1, SLC6A9, XPNPEP2, TUBA1C, POLR1G, EGOT, ANXA7, ARID4B, AF119897, MSRA, BAG6, CLDN18, ADIPOQ, NBEAL2, PPIA, FABP3P2, CCNP, NUDT7, LRRC15, POU4F2,
RPL7, ZBTB18, SOCS2, HOXA1, RASSF7, AF090910, OR2A9P, ADCYAP1, LMO7, TCL6, HFE, PDE4DIP, PARVA, JAK3, NSD3, EIF4B, TSPAN13, EIF4G2, TK1, ANKS1B, RPS18, TRIM39-RPP21, VN1R1, NALF2, RPLP1,
NSUN5, COQ8A, ABCA1, H2BC7, RPL13AP5, CNOT4, MYO5C, GNB1, AAMDC, DGKA, BAALC, PCDHGA3, ARNT, STK26, SPCS2P4, AGBL2, DOCK1, DERL1, AU144900, ATP6AP1, TRIM22, CD79B, FGF7, ALX1, EXT1,
IGHA1, CAV1, ALS2CL, RPS4X, ZNF611, SKI, THAP11, PDS5A, ZNF423, NDUFB2, ZNF518A, IQCK, RPS2, HMGXB3, PIGP, GINS3, HNRNPH1, PKP2, SMIM8, AF103295, SCARA3, MZT2B, RGS13, HSD17B6, CYB5A,
FKBP11, TDRD1, IRF8, HNRNPF, ARPC1A, AK023774, FUS, RPL12, FAM30A, DYNLRB1, PPP5C, HCCS, PSMD8, ANKRD46, EXOG, ELOB, CCT2, TCEAL9, MRPL39, PIK3R4, DLEU2, SNRPE, HOXA10, AL080233, PPFIA2,
CX3CR1, RPS12, WASF3, PLPPR3, CLPTM1, SNED1, BIN3-IT1, HAS1, NCOR1, UBE2H, GK, TRIM31, AL080180, UQCRB, PLGLA, GZMK, TCF4, COX8A, ADAMTS5, NOL6, CHMP1A, SMC6, NUCB1, ADCY2, ADA,
MCC, ARMC1, DCLK1, FCAR, RPL13A, CD5L, MARK4, PRDX1, TECR, CYB5R1, MYL9, ETV1, XAGE1B, ESD, NAAA, TMEM160, DPM1, ATP2C1, GABRA5, PSMD14, RPGRIP1L, GOLGA8B, UBE2D4, SNF8, PDCD5,
PSMD2, USP22, F7, LDB1, LTK, RNF19B, WAS, MLLT3, CHAF1B, PTBP2, PTMA, PTGER4, TPT1, RNF138, PTCH1, NCBP3, NLRP2, AP2S1, FAT4, EEF1E1, NUP58, CDH3, DEPTOR, NBL1, POM121L2,
WSB1, PEA15, AVPR2, LRAT, SERINC3, KLK2, JAG1, FAM216A, PTP4A3, TMED10, PLA2G4A, ASS1, SPRY1, KPNA4, PIK3C2A, USP1, GNA15, GAL, RNF185, EXOC7, SNTG1, OPCML, PICALM, AK024138, PPAN-P2RY11,
UBA6, MCTP1, MBNL1, KIAA0894, ACAA1, RDX, UGT8, TAC1, P4HB, KIF2A, PDCD4, GULP1, RASGRP1, B4GALT6, STAM2, ATP2A3, GSTO1, TUBA1B, GIN1, MST1L, PAX4, TP53TG3B, PBX1, TMEM158, MVK,
RPL13, NAGK, LIG1, AL109706, IGFBP7, FEV, TM4SF1, CARS2, GNRHR, PPP1CA, MACIR, GLYAT, RTN1, EFNA5, 220856_X_AT, BE858194, LMNB1, GNAS, ITGA4, VOPP1, AF222691, DYRK2, ATP6V0D1, CHRM2, AF038194,
SLC6A12, SP2, AUP1, PEBP1, NR3C1, OPA1, PLXNB1, FEZ2, AL162040, AL050122, CDK14, YTHDC1, RPL10, PPP1CC, STAT6, RFC2, POPDC3, FYCO1, CES3, RPS23, BAG1, TSPAN7, RBMS2, KCNMB4, IQGAP1,
MDH1, PAPOLA, APOL6, CNOT3, LOC650293, SRSF6, SERPINA3, LOC100505960, MVB12B, DSTYK, ZNF143, CCR5, BTN3A1, SULF1, LECT2, WIPF1, RYR1, TSPYL5, DELEC1, IRF4, ELSPBP1, STARD5, RPL41, PRKAR1A, AHCYL1,
RSL1D1, HSPA1A, TMX4, ATF7, CLDN7, GUSBP11, EBNA1BP2, STRN, PSG2, CD59, VAMP2, FXYD5, SLC25A11, FLNB, FASTK, RPL18, KRTAP2-4, ACSS3, RPSA, SEC23A, EGFR, ZMYM2, LOC100505761, ISG15, ARPC1B,
OGFRL1, SLC6A5, SSX3, PNISR, TMC6, PKNOX2, CYB561, AF078844, PQBP1, DCLRE1C, IFT70A, CALB2, BPIFA1, TESK1, TRMT9B, ATP8A1, PSMA7, FZR1, CD24, RFPL3, SKP1, SLC28A1, MPC1, TGM2, CSE1L,
PRPF40A, CEACAM1, RANGRF, HMHB1, ACTG1, FH, LINC00472, LOC642846, RALA, PEPD, AR, FADS1, AI742901, NSUN5P2, PSME4, GEMIN2, PATZ1, MPI, MAGEA8, WBP11, 217614_AT, JUND, STX10, NUP50, AHSA1,
KMO, TIAM1, SPDEF, BNIP2, DST, LINC00115, LOC100507619, POLR2F, GPA33, EPS15, OR52A1, RPL24, BNIP3, FLI1, MMRN1, CD151, NCK1, TUT4, ICMT, COL14A1, SEC22B, A2M, HIVEP3, OR7E14P, PCGF3,
IMPACT, NAV3, EEF1B2, ZNF223, INTS8, PSMB2, BID, ARHGEF2, CELF3, E2F5, SLC27A2, PAIP1, ACVR2A, CDH6, VDAC1, STAC, NREP, KIAA0930, ADK, HEXA, CAMK1G, CTBS, CCT7, DPYSL3, DOCK4,
DLEC1, COPS3, LSM2, IDH3G, VIL1, TAGLN, CPA3, PIP4K2A, GLI2, SRP14, ZFY, GPATCH4, NDUFA1, PLEKHB2, OR7A5, DIAPH2-AS1, BBLN, TFPI, RAB35, FCGR2C, SLC2A14, COL1A2, MTNR1B, MYO9A, WNT6,
POLR2L, VARS1, TOP3A, CYP2B7P, LOC100271836, AK026493, HMGN2, LYRM1, DNASE2, AU146999, SNRNP25, GNAO1, APMAP, LAS1L, LPP, TNC, HPGD, CETN2, TBC1D22B, IFNGR1, FUT8, SMOX, SIRT3, EIF1, CLPB,
TRPM2, PLOD2, NEURL1, RHCG, PSMB7, WNT8B, ARMCX3, FLJ20712, HSP90AA1, CADPS, ST6GALNAC5, DDN, CCDC90B, FOXE3, TMT1A, EIF4E, ASIC4, RAD51D, EDAR, ARPC3, RGS7, NDRG2, RPL23, GEMIN4, IGF2BP3,
LEPR, DSP, AK024909, PDS5B, NDUFA3, TOE1, RWDD3, CIAPIN1, CCR7, RAN, RAB14, SLC35G2, DPM2, SMAD1, CA1, FDPS, AU144530, CDK5RAP3, EFR3B, ZNF79, HYOU1, UBE2A, RAD54B, TTC17, SNW1,
ADAP1, LRRC31, PIK3C2G, BAZ1B, LDHB, RPL5, DLAT, COX6C, 217569_X_AT, AFF2, SIM2, UPF3A, MAP3K7, FBXW2, TSC1, COX20, HMGN4, MED12, NODAL, HSD17B4, ELK4, MATN3, SLC6A2, POU3F4, 221382_AT,
MAGEA2B, 217671_AT, RIPOR1, PEX7, KCNJ5, KLHL9, ITGBL1, PTEN, MIA2, S100A6, RAD23B, CDH4, AL080072, CBLB, HNRNPM, SPAG5, NDUFA2, SMYD2, CLCA2, RPS9, AF118071, TP53, PSMB5, GPX1, PCTP,
CUBN, IFNA16, COL13A1, PLPP1, SOD1, CDK1, RARG, HLA-A, HMOX1, P2RY4, IFI30, RAMP1, ADAM29, CTAGE1, ME1, RREB1, HOXC5, GOLGA6A, AL109716, TNFRSF25, YWHAQ, CALM2, PP14571, AURKAIP1, SRRT,
FDFT1, TSPYL4, EXOSC4, GRK2, ATP5PD, TRIM16, LOC100294341, CACNB1, KRT24, SDF2L1, FBXO28, RPS27, CALR, POLG2, XRCC5, DHX15, SLC2A6, KIR2DS2, 221043_AT, PCOLCE2, CHRNA6, SUMO2, MLEC, HSD17B7, H3C4,
LMO3, SLC33A1, TOR1B, PHKG2, FUT6, HAUS5, 217712_AT, MAPK11, RPS24, TLE1, NOP56, ATP13A3, PPIE, EP400, TUBA3D, SNRPD2, BUB1, EEF1A1, AAK1, LIPG, IL4, H2BC9, RBM39, SERP1, FYN,
TM2D1, SLC39A8, UQCRC1, ZNF532, TCF7L2, ZNF337, ITPR2, ARRB1, TBX2, AIF1, H2AZ1, NFATC2IP, ZNF415, CDC42, ADGRB3, TAS2R16, OSBPL3, L3MBTL1, PCDH17, CCZ1, ABHD17A, LYST, PTPN12, RPL8, RRM1,
ARHGEF12, TAS2R7, SNRPG, STX3, PRMT2, CGGBP1, CRYBA4, FBP2, SKP2, COX4I1, ECHS1, ANXA2, AF003738, CACNA1C, SLC12A4, ADGRL3, ALCAM, ZNF239, TNFSF10, TNKS, ECE1, TM9SF1, RPL6, ENSA, LMO4,
PCIF1, KPNA6, CYP51A1, RAB3B, BCAM, FAF2, DPY19L2P2, TPK1, NQO1, CHODL, RASA4, RIMS3, BIRC3, IL15, DUSP3, EPHB4, UNC45A, EXO1, UBB, TCIRG1, RAB2A, THAP10, TESK2, BLTP1, HOXA5,
ZBTB44, PDIA3, MCAM, LOC727787, PMS2P1, ZFP64, NHEJ1, TRIM49, RPIA, INF2, SH3YL1, QTMAN, ETFDH, LAMC1, CELF2, DHTKD1, HADHA, CPED1, PLEKHG3, ZFR, RECK, SAPCD1, FXYD3, AK021987, SLC35A3,
MYCT1, SPHAR, CORIN, DLG5, CARD9, UBP1, UBE2M, SDHAF3, PDX1, FMO4, LINC00474, SPG7, PI4KAP1, HDAC1, TNIK, IL21, SLC30A9, MPDU1, PDCD4-AS1, BMAL1, CLTC, ACHE, ABRAXAS2, DCLRE1A, AL117447,
UBR5, TMEM41B, MET, COX16, PGRMC1, POLR2H, FAM149B1, UBE2S, ZNF609, LAMTOR5, WBP2, BCR, CLASP1, DNPEP, EHD1, FBLN1, DEFB4A, SEM1, F8, MFSD1, SUPT7L, SRR, NCKAP1, CLCN3, CNIH1,
PPP4R3B, PLSCR3, KRT33B, SIGLEC15, LOC727751, CLU, COX17, ARK2N, INHBC, RAMP3, GOLGA8DP, ACVR1B, TRIM66, ACKR4, KCNV2, MYL5, GID8, AF293339, KCNK13, EDDM3B, ATP6V1B2, TMPRSS11E, MAP3K2, SLC17A6, CFHR4,
RETREG2, DBT, ZFP30, GAST, RCC1, NDUFB11, 220452_X_AT, HSD17B10, AA757368, MAN1C1, PTN, LSM12, MRTO4, AATF, MX2, LTBP4, TNFRSF21, AF113683, FERMT1, SLC35E1, CYLC1, MYO1C, PLPPR1, CTSK, AK024543,
NEUROD4, CMC2, IL12RB2, SLC10A2, RPS17, PVRIG, PODXL, PRY, AA724134, MGAT2, HK2, PPME1, JUN, IL2RG, FADS3, ADGRE1, AL078636, PLCG1, LOC100507164, CKAP4, CYP19A1, HEG1, HIP1R, GRIA2, CASP10,
ULBP2, PRRX1, SNRPF, NEIL3, UBA52, PCDHGA1, YWHAH-AS1, ACSM3, NEDD8, PDCD2, JMJD1C, RPL27A, TUB, ANKRD11, STAG3L4, STK25, 217703_X_AT, LY86, RPL31, USP48, HUWE1, PTENP1, SESN1, KPNA5, ANO3,
206936_X_AT, USP4, PPAT, NDRG4, AOX1, IPO9, FAM131B, AU147983, SCAMP3, FBXW11, SCRN3, CHPF2, HRH3, KAT6B, GUSBP3, EDIL3, LGALS3, RHAG, ZNF671, BNIP3L, MTF2, IPO5, PDE4D, DAZ4, COMMD10,
UBL5, AU148161, PHOX2B, GRIA4, ATP5MC3, SMIM2, CR2, CKAP5, GLRX3, GSK3B, TRIL, TJAP1, LMO1, CDC42EP3, CUZD1, BHMT, PSMD10, 220899_AT, PSMB4, HSPD1, NBPF10, PIPOX, TPD52L1, TMEM14B, ACACB,
MLLT11, LST1, MTRR, MLF2, 220912_AT, IQCE, AGL, CCNF, NPAT, 208045_AT, CDSN, TYW2, RMND5B, GML, ID3, MEG3, CYP2B6, OMD, VTI1B, 221798_X_AT, NKIRAS2, RAB33A, ARHGAP5, DEPDC1, PHB1,
HBBP1, TMPO, CCT8, SPTBN1, TES, SPRING1, AP1S1, RHOD, CDC25A, KCNA5, AGRN, CASR, NPR3, RIT1, NDUFB8, ARHGEF18, BHLHE41, SPTB, AK000864, MAGED1, MPRIP, SYNCRIP, TP63, AB051438, LSS,
CNR1, CD2BP2, EIF5B, PTGES3, NRDC, ZNF292, MCM5, SEPTIN6, NMB, EVI2A, PABPN1, TNFSF12-TNFSF13, SERPINB4, ZFYVE9, MOXD1, TTF1, C1GALT1C1, CDK17, ITSN1, DOLPP1, MKI67, BAD, DAG1, BC004917, ODAD2,
RYK, PPP2R5A, PBLD, ARFGAP3, CALML3, IL17RB, CXCL9, SIVA1, SF1, MAGEA3, DHRS11, LSM5, CTNND1, POLR2A, TIMM9, SGTA, ZNF132, RPE65, FRMD4B, IL24, UQCRQ, ACTR2, 217191_X_AT, GPR18, DCTN3,
PIP5K1C, TBC1D13, RABL2A, PDZRN3, CCPG1, SLC24A1, HACL2, RNF220, LDHAL6B, NRP2, MAPK14, SLC26A4, CNTNAP2, SMUG1, PRCC, ENC1, USP6NL, IPO4, GORASP2, ENDOD1, GPR52, RPS15A, EDEM3, CUTA, SLC5A5,
PLA2R1, CRTC3, AGO2, HCN4, CREB1, WDR91, ERP44, ADAR, 217695_X_AT, ATP6V1G2, 210500_AT, NUP210, PDE6A, ATP13A2, URI1, FANCL, SPIB, CEP76, CCR2, GNG13, CD320, RPS27L, AK024123, HHAT, GABRA2,
COL5A2, RABL6, YLPM1, SAXO6, TP53BP2, RPL27, ADAM22, NDUFAB1, RABGAP1L, COL4A6, NID1, CASP2, PRDX3, H1-10, HSPA4, ZFP36L1, ESR1, MUC5AC, RRP15, PAPOLG, TMEM242, ARPC5L, RABGAP1, TMEM212, CIB1,
LOC100507620, NKTR, CSDC2, SRSF1, CEP170, TTC1, TEC, RPS6KA2, PFKFB1, ANK3, RBFOX1, TRIOBP, RELN, MBNL3, NUP62, ATPAF2, IL22, SLCO1A2, RB1CC1, CEP68, COPS8, ITIH2, SFRP4, TRBC1, MTSS1,
PSMB6, INTS9, DDX39A, SNAP23, CENPF, CR1, TFAP2A, ARID4A, RRM2, PTER, ABCC1, NAPA, PIP5K1B, SLC12A3, DOCK5, EMID1, NF2, IMMT, PLCB1, NRGN, PLA2G12A, AK023757, TYMS, KIFC1, CNTN5,
COL4A4, CDK13, MDK, CRCP, SZT2, TMPRSS15, MYBL2, CD163, MFN2, RPL32, RNASEH2B, SINHCAF, GLYR1, ZNF219, PRSS16, GLCE, PLS1, SELENOW, RFC5, YAF2, FBXL7, ARID1A, SLC30A4, INSR, RAP1GAP2,
FSHR, KLRG1, PIGK, UBE2L6, SLC17A3, SLK, DHX16, ESRP1, AK021988, PAWR, CLOCK, HLA-B, SLC25A16, IRF6, SHFL, COL8A1, MEA1, ELP1, RARB, PPT1, LPAR6, DPP3, ATP6V1D, SERPINB10, RPL23A,
ZNHIT1, MBD4, CRYBG1, NSG1, SRRM2, AF234262, SEPTIN7, TOR3A, CA12, DNM1L, GDE1, PSMD9, AA243143, ZC3H15, CHCHD2, TTTY15, ATP5F1E, CXCL6, SPAG6, PF4V1, PLA2G6, STK38, EMP3, PRKCH, SPIDR,
DCX, ATP6V0B, SYT13, SLC1A7, NOX1, GATM, MTMR9, TNFAIP1, ZNF160, TUBGCP4, CCNL1, MLXIPL, PRSS23, MRPL57, CLIC1, RARRES1, TTLL5, EPOR, SCN3A, TIMM8B, TMEM259, DHX40, RPLP0P6, UTP11, ANGPTL2,
CTTN, SSR2, SNRPB, SAMD4A, SLC35F6, TPTE, ERAP1, CYP2C9, BTN3A2, SERPINE2, FDXACB1, MSMO1, TNS1, CLEC4E, LY6G5C, SSX2B, UGT1A7, AF127481, SNRPD3, KMT2A, COX5B, UTP20, POMP, TRD, CFLAR,
AF035314, PPIH, ZNF592, RGL1, VENTXP1, STX12, PLPPR2, NDUFA10, SLC43A3, HNRNPA2B1, SUPT6H, VPS13A, CCT5, SMG6, GABBR2, AL049988, SNX13, ZNF713, TOPORS, ANXA5, AP2A2, TESMIN, NADK, FKSG49, RPS13,
PLAGL2, DNMT1, CYB561D2, TNPO3, PNPO, HSP90AB1, RAPGEF4, HLA-DMB, PMS2P6, LRRC42, F13B, NDUFA6, DYNC1H1, COL4A3, IRF3, RPP38, HNRNPA1P27, KDM5A, DARS1, C2CD2, RANBP9, PDC, PPP1R14B, CNKSR2, KIAA0232,
GBE1, PI4KB, IDS, CCR8, MAPK13, HSD3B1, ZNF814, FGFR2, ZNF492, AU147830, KDM4C, GUCY1B1, EIF4E2, RPS11, SRCAP, LRRC8D, RANBP1, IFT25, RGS5, HOXC10, ABT1, OR7E156P, SLC30A5, MAP4K4, ATG13,
BE312027, IFITM3, SUPT4H1, GHSR, HNF1A, WDR6, SNX15, SSH1, AU146050, SRSF9, CLEC16A, N54942, BAIAP2L2, PACRG, ICAM1, QSOX1, DPYD, CARD10, FKBP1A, CAVIN1, DUSP9, TAOK3, GNPDA1, PENK, AK023690,
SOCS1, ZNF236, PFKFB4, APOOL, VCAN, RPL7A, TSPAN31, TPGS2, FN1, SF3A2, AP1AR, MAX, ZNF264, MCCC1, FBXO3, SMAP1, MMP12, NEU1, DEF8, TAX1BP1, ERCC2, LGALS1, UTF1, EGLN1, KAT5,
CDC6, PIK3C3, KPNA3, DBI, EGLN3, GINS2, UBC, MYL6, IL6ST, RETREG3, DHX9, SART1, ABCA2, TXN, TCF3, CENPN, SLC22A14, GFRA2, MCF2L2, SCARB2, PDZK1IP1, RPS14, MAN1A1, AK026694, SLC4A7,
DCUN1D1, AK022170, ALG5, SPTLC2, ATP5MG, RPS6, CCDC85C, CXCL5, DCLRE1B, MC1R, ITGA6, RCAN2, 208014_X_AT, TPM4, AL049997, MIR10B, 213650_AT, FAABTP, OPHN1, ANKMY1, MYH10, COL1A1, NDRG3, KRT35, IPO7,
NPM1, FLNA, PRPF38B, TOR1AIP1, 220881_AT, MAGEC3, NEB, SLC4A4, PRKD2, AL049390, PPP1R13L, ST3GAL4, LCT, DNAJC1, U79277, OCM2, MNAT1, CLP1, 221589_S_AT, CDC25B, AQP2, ASXL1, ATP1B3, RHEB, DEFA5,
KRTAP5-9, RPL28, NDUFB6, ZNF287, IKBKG, CFL1, H2BC6, CUL5, SYF2, N4BP2L2, BRMS1, ACSM5, ATP6AP2, AL050185, SMG7-AS1, TRIM48, TRPC1, BCLAF1, AMPH, CBX3, RHD, FABP7, APOBEC3B, KRT2, HSPBP1,
DNM3, ATP6V1C1, PSMA2, AGK, TAAR2, PYHIN1, MRPL17, PCSK5, GAA, FRMD4A, HMGA1, FAS, BICC1, ASPN, OPRPN, NIPAL2, LARP4B, AUNIP, CNN3, GRIK1, SAE1, 220915_S_AT, RHOC, PPP2R1B, MCAT,
CTPS1, CDKN2C, C6orf62, 217537_X_AT, TAF1D, HYAL2, AW301235, REXO2, AL109666, FTH1, UBN1, SIGLEC1, FNBP1L, CALM3, ATP8B1, SEC61G, MRPL20, MTA1, BST2, AP2B1, EPPK1, RPS21, PML, TRA2B, ATP6V0C,
PART1, 217249_X_AT, HGC6.3, NDUFA13, LRIF1, SNX3, GNL3L, HSD17B3, HBS1L, DYNC2H1, ZMIZ2, CHRNA3, BCL2L1, 221275_S_AT, KSR1, RPL35, RGS4, GRM5, CYP4A11, XRCC4, GTF2IRD2B, TUBB4B, GABARAPL3, OCLM, CAV2,
PITX3, AL110201, PSMB3, FPR3, APBB2, NDUFB7, CEP162, TTLL4, ZNF589, MME, DNAH3, SLC25A3, ODF1, TAT, MSTN, EREG, TMEM151B, AKT2, USB1, KIF1C, ABCC6, SLC25A21, RUBCNL, HCG9, CACYBP,
BGN, APOLD1, OGFR, TRMT5, DOK5, RPLP0, CXCR1, HDAC6, HIF3A, HTN1, PRKAG2, SLC30A10, RPL36A, PABPC1, GIT1, WIPI2, LANCL1, NHLH2, ALMS1, LOC100287515, MAP3K8, NTRK2, RPS6KA3, EEF2, POLR3K,
PTGS1, VPS53, DNAL4, LETM1, ZDHHC7, VAMP4, POU6F1, 207478_AT, APP, MARK3, UBXN4, RPL37, IFT122, TNFRSF10B, GART, ACE, ACSBG1, RNF39, RPS5, HBZ, WNT5A, ZNF770, PRAMEF11, CD22, ATAD2,
MED16, RP2, CDC5L, TMEM33, SRPK2, GAPDH, PAFAH1B1, C1orf115, NR5A2, COPE, RBM4B, TXNL4B, FBN1, OR1F2P, RNF11, SERPINA4, RGN, SH3BP2, AK027173, MPZL1, TSEN34, ALDH6A1, EIF1AX, AL049342, HMCES,
ANGPT1, HDHD5, PVR, IFNA10, XAB2, TRIM14, TIMM8A, 221159_AT, SPECC1L, TGFBRAP1, SAP18, GNA12, TMEM231, HDGFL3, GUK1, AW969913, FOXO1, COL11A1, APLP2, EVA1B, RAB5IF, TMEM183A, MRPS2, SPAM1, GLA,
KLF5, AGFG1, CD44, GFRA4, OR12D3, ENDOG, APOM, ARNT2, ATRX, 213561_AT, MAGEA6, MC4R, ORMDL2, GSTA1, AL049260, MAP3K9, CTNNA1, NAA11, PBX2, ATP5F1A, BCAT2, GGA2, ACE2, MADCAM1, STOM,
SH3GL3, AXL, DLST, THBS1, TRAF5, USF2, CNOT9, POLR1HASP, SEC23IP, PTPRJ, CAMKK2, TRIM25, PTPN21, AF070625, PARK7, MS4A1, SOS2, LOC100510525, GRK3, RPL30, RAB8A, ADA2, DVL2, AU147620, PAPPA2,
SMARCD3, ELK1, PDCD6, SMARCE1, SNX29P2, ZNF767P, PEG3, ASH1L, SMARCA1, LAMP1, SLC25A6, HSPA8, SLC35E2A, RIC3, TMEM97, ZNF536, SSX1, BBX, ANKRD12, DMAC2, SPN, ANKRD6, MLN, RPL29, 217375_AT,
RPL19, HAND1, B9D1, HNRNPDL, KPNB1, SMAD4, PTDSS1, PTCD2, CLSTN2, TARBP2, AKAP7, QKI, 207755_AT, IL7R, LOC441204, NTAQ1, DCTN5, LIG3, PHC3, PHTF2, SLCO4C1, SSBP3, NPC2, LOC100287590, RLIM,
MINK1, ACTB, OR2B2, U80771, RANGAP1, UBE2N, FOXF2, THSD7A, KIAA1654, PKP1, TRIP11, LPAR1, LACTB2, DHRS9, CAMK2B, PGAM1, SH2D2A, AKR1D1, VDAC3, LSG1, CALCOCO1, LMCD1, 221183_AT, HMMR, S100A10,
FOXN1, CDK5R1, COLEC10, PHF3, EHD4, ITIH5, PHLDA1, 217313_AT, ABCC3, AF113008, FAM32A, ALAS2, CTBP1, NUTF2, U03115, UST, MMP27, CUL4A, CLDN9, HIPK3, SECISBP2L, MBD3, TRMT2B, X69637, KCNG1,
TAS2R4, TAFAZZIN, STXBP3, LIMA1, CADM3, SIDT1, ARHGDIA, MLPH, RHOQ, TANK, GNPAT, OAZ1, ANGEL2, KIF13A, MPZ, KCNMB1, LUZP2, IKBKB, PNMT, DCTD, FCGR1A, IMPG1, ADM, FLRT2, CA14,
ATP5F1C, CITED1, UQCRFS1, VPS41, MYOF, SP100, PTGER1, APOC1, SSUH2, SSPN, NF1, TALDO1, MRC1, ADAMTSL3, WFDC8, IL18RAP, MIER2, ARHGAP17, ATP5MJ, DNAJC12, NPEPPS, HEPH, SEMA4F, SPACA9, U2SURP,
220859_AT, GLT8D2, ZSCAN18, ANK1, FLT1, ZNF365, AW451806, 217580_X_AT, CRYL1, BTG2, CHRNB4, AV700338, SERPINB1, WIZ, AK000847, PTGDS, SCAPER, MIA3, 220701_AT, RALGAPB, CHIC2, SNTB2, AGTR2, PFKP, NSDHL,
UNC5B, RNFT1, PPP2R1A, PRELP, NLRP3, PIGL, SCN3B, ANKRD1, CHD4, ZBED2, PRG3, SCUBE3, NME1-NME2, TUBB1, BF509345, MAST2, SV2C, UBR4, ATP2A2, NACA, SHANK2, PKD2L1, ZSWIM8, IL36RN, AF070620,
DSTN, TARP, AW969803, TMEM70, NIPBL, CARHSP1, TRPV5, LOC646934, TLE4, MEFV, ATP6V0E1, DAB2, MLLT10, UPK1B, PRUNE2, AK023852, AK000834, KBTBD11, WDR47, LOC100286895, ATXN7L3B, ATAD2B, ACAT2, RPL18AP3, SERPINB3,
DOCK9, ZFPM2, SSR1, SLC35A2, OR2W1, TUBA4B, PSMD13, NPIPB5, PITX1, SF3B2, MTDH, ZNF157, CLSTN1, RTCB, PIAS2, HGF, PCDH11Y, ATP7B, STX17, CIT, HSP90B1, TMEM109, COX6B1, BMP1, PSMC3,
RPS19, G6PD, SUCLG2, IL20RA, AF055011, NR1D1, TMEM156, HTR1E, NFKB1, PARP1, YWHAE, RPAIN, TOMM70, BIRC5, GFM1, RPL37A, UROD, PRKCA, TASP1, 221205_AT, SOX9, ERGIC3, AK024142, AK025323, PPIB,
RPS10, FOXN3, TBC1D3H, TMEM45A, KLRC4, RRP12, AP3S2, CT55, NRG1, FDX1, HTR1F, W85912, RPL22, 208187_S_AT, DMTF1, RPS15, ICA1, TSPAN32, CXCR4, VPREB3, NDST1, SLC2A3, STAT1, AK000293, P3H4,
BAK1, SEMA6A, MRPS12, ACVR2B-AS1, FCGRT, OR1D2, 220905_AT, RIPOR2, KRAS, LGALS13, AK023918, PRKAA1, MOB4, CFHR2, PSMA5, LONP2, TIMP1, HNRNPA3, BMP8B, ARMC8, 221038_AT, SCD5, HRH4, EIF4G3, CCR9,
HJURP, KRT8, MBD5, PRKN, DDX27, TUSC2, 217416_X_AT, RPL17, FBXW10B, AF052109, RPS3A, RAB9A, ZNF286A, U05589, MPPE1, NUSAP1, BFSP2, DNAJC6, RPL39, MAP3K1, MFAP5, MS4A2, ATG12, MYL12B, PTPRR,
GPR27, CD200, ADAMTSL4, ADORA1, PI15, AW836210, VPS13B, VAMP3, MAPK10, IL33, PRDX2, HNRNPH3, CHD5, SS18, POLD1, RPS29, MALL, PISD, CLTA, KCNQ3, PRRC2C, TGFB1, LSM14B, ARAP2, PIN4,
ELMO2, DNAJC2, TRIM24, 217604_AT, FTL, PAK2, CAP1, KDM5B, VEGFD, AK025191, ANXA4, ALDOB, DLG1, PFDN5, CYBB, HLA-C, CDK5, SNX4, ICOSLG, TSPOAP1, GATA2, SP110, SIDT2, CBR1, NCLN,
MTHFR, 222288_AT, RPS20, MSH6, DNPH1, VEZF1, ZNF571, PPP4R4, ATP5MF, NPLOC4, VSIG4, KDM6B, HMGA2, 220691_AT, PIH1D1, NOP53, MZT2A, TRIP12, PSMD3, MYCL, SRP72, CSNK1D, C22orf31, TRIM29, A1CF,
GCNT1P1, NPFF, AF131844, TRAF4, UBE2K, POLR2J, PLCL1, 215551_AT, XK, PGRMC2, BOLA2B, ZNHIT3, SERTAD3, ORC3, PHLDB1, EPPIN, FOSL2, CRTC1, GFOD3P, SPINT2, TMSB10, NAMPT, CPD, FOXE1, AK021836,
EEF1A1P9, DMC1, DHCR24, DDX49, COG5, TCF7, AW972765, POLR3E, RCL1, NIPSNAP3B, TEX41, PPIF, MLF1, VAMP7, REG3A, PRKACB, PAK3, CRISPLD2, ATF2, EEF1G, 220582_AT, TRIM27, XRCC6, KPNA1, METTL13,
SEC31A, PLPP3, KIAA1661, HCLS1, INTS5, SENP6, RFX3, AF009267, SDHB, CALU, GNB3, FDXR, CYP4F3, COX7A2, PRPSAP1, PMS2CL, PSMD4, CUEDC1, MMP8, CNPY2, EXOSC10, FAU, TBCB, GRIN1, SLC35E2B,
MR1, BCKDHB, NSL1, TXNRD1, CD93, H3P6, RBL2, ZXDB, LRBA, ICE2, LRRFIP1, PCLO, CYP4A22, SIKE1, WDR11, KLHL4, SSX4B, UBR7, MED14, YKT6, SEC31B, SAR1A, GPR157, SEPTIN5, PRAME,
UBAC1, C2CD2L, CD7, NTRK3, NDUFV2, ZNF625, TFG, ANP32B, LGALS8, PDAP1, HAUS2, TMEM164, TSHB, 220875_AT
